Organism: Mus musculus
Source: Enrichr library HDSigDB Mouse 2021
Set type: gene signatures collected for Huntington's disease research
Resource: https://www.hdinhd.org/

Genes (22):
- Ago4 (argonaute RISC catalytic subunit 4)
- Avpi1 (arginine vasopressin-induced 1)
- Camkk2 (calcium/calmodulin-dependent protein kinase kinase 2, beta)
- Cftr (CF transmembrane conductance regulator)
- Clspn (claspin)
- Coch (cochlin)
- Col6a2 (collagen, type VI, alpha 2)
- Dgat2 (diacylglycerol O-acyltransferase 2)
- Dlk1 (delta like non-canonical Notch ligand 1)
- Fam43a (family with sequence similarity 43, member A)
- Fnip1 (folliculin interacting protein 1)
- Frem2 (Fras1 related extracellular matrix protein 2)
- Fst (follistatin)
- Gask1b (golgi associated kinase 1B)
- Hs6st2 (heparan sulfate 6-O-sulfotransferase 2)
- Nnat (neuronatin)
- Pde1c (phosphodiesterase 1C)
- Ppp1r2 (protein phosphatase 1, regulatory inhibitor subunit 2)
- Rasgef1c (RasGEF domain family, member 1C)
- Slc7a8 (solute carrier family 7 (cationic amino acid transporter, y+ system), member 8)
- Syt10 (synaptotagmin X)
- Wdr17 (WD repeat domain 17)

Gene list: Influence Of TP-10 On Striatal Expression In WT Mice GSE40377
Study: GSE40377
